BRD-A19037878_trichostatin A_SNUC5_6.0_h_10.0_um
Homo sapiens, Harmonizome dataset LINCS L1000 CMAP Signatures of Differentially Expressed Genes for Small Molecules

Set type: small molecule perturbation
Association: gene-small molecule associations by differential expression of gene following small molecule perturbation
Measurement: gene expression by L1000 assay

Increased expression (113):
1060P11.3, ABAT, ACOT7, ADAMTS1, ADD3, ALDOC, ATP1B1, ATP6V1D, BNIP3L, BSG, CA1, CA2, CAMK2N1, CCND3, CFD, CHI3L1, CITED2, CLEC3B, CLIC3, CLU, CORO1A, CRABP1, CREG1, CSRP1, CTSG,
DLK1, DLX2, DNAJB1, DSTN, DUSP1, EAF2, EDN3, EIF5A, EPAS1, EZR, FHL1, G6PD, GADD45B, GLRX, GNAI2, GPX3, GRN, GSN, GSTP1, HHEX, HMGCS1, HMOX1, HSP90B1, ICAM1, ID2,
IFI27, IFI6, IFNGR1, INSIG1, JAG1, KAZN, KCTD5, LIMA1, LSR, MAP7, MAPRE2, MBNL2, MCOLN1, MSRB1, MSX1, MT2A, NDRG1, NOSIP, OSBPL8, PLA2G15, PLCB3, PLIN2, PLIN3, POLR2L, PRDX2,
PRSS3, PRSS8, PSMD2, RAB11FIP1, RAD9A, RAP1GAP, RBP1, RBP4, RCAN1, RIOK3, RND1, S100A14, SCPEP1, SELENOP, SERPINB9, SERPINE1, SERPINE2, SGK1, SIGIRR, SLC1A1, SLC6A8, SPINK2, STXBP1, TAX1BP1, TIAM1,
TKT, TLE4, TNFSF10, TSPAN13, TUBA1A, TUBB2A, TUFT1, TXNIP, VAMP3, VAMP7, VAT1, WFS1, XIST

Decreased expression (72):
ATIC, BNC2, CADPS2, CALB1, CELF2, CFLAR, CHL1, CHN1, COL11A1, COL1A1, COL3A1, CXCL8, CYP1B1, CYP4B1, DDX3Y, DIPK1A, DMD, ECPAS, EGFL6, EIF1AY, EMG1, FHL2, GABPB1, GOLGA8A, GSAP,
HMGB2, IRS1, JADE2, KCNJ15, KDM5D, KHNYN, KYNU, LIPT1, LPL, MAGEA3, MAGEA6, MAPK13, MECOM, MSMB, MYC, NETO2, NUP85, OLFML2B, PHLDA1, PLBD1, PLK1, POLR2I, PON2, POSTN, PTGER3,
RAD51C, RGCC, RPP38, RPS4Y1, SCUBE2, SEMA3C, SLC35F2, SLC7A11, SPINK1, SPON1, SPR, STEAP1, TGFBI, THAP11, THBS1, TLCD3A, TMEM185B, TNFAIP6, TSPYL5, UPK1B, USP22, ZFP36L1
